Silenced gene: CENPU
Species: Homo sapiens
Database: CM4AI KOLF21J CRISPRi Gene Perturbation Atlas, Harmonizome

Up-regulated genes (214):
ABCA6, ACKR2, ADAR, ADGRD1, ADRA2B, AHNAK2, AMTN, ASIC3, BORCS6, C1orf162, C3orf80, C9, CACNG3, CALCA, CALML6, CAPSL, CBLIF, CCL25, CCNI2, CD160, CD27, CD300LF, CDH18, CGB2, CHAF1A,
CHCHD5, CIMIP3, CLEC12A, CLEC1A, CPA4, CPA5, CPLX4, CSTF2, CTSS, CYBB, CYP2C18, CYP4V2, CYS1, DHH, DMBX1, DMXL1, DOK7, DYRK1A, EIF2S3, ENAM, ENHO, EPHA8, EPOR, EQTN, EVI2A,
F5, FAIM2, FAM3D, FBXL8, FBXO47, FFAR4, FITM1, FOXRED2, FSHR, FUS, FYTTD1, GAGE12F, GALM, GATA1, GATA2, GATA6, GBP3, GDF7, GJA10, GNAI1, GNG13, GOLGA8R, GPR62, GRAMD2A, GRIN1,
GUCY2F, H3C13, HNRNPH2, HTRA1, ICAM2, IFIT1B, IL17D, IL2RG, IL33, IL6R, IMPG1, INSM1, KCNJ5, KCNU1, KIF3C, KLHL1, KLK7, KNG1, KRT17, KRT79, LAMB4, LGALS12, LIMA1, LIMS3, LMO1,
LRRC28, LRRC43, LRRC74A, LY6G6C, LY9, MAGEA2B, MC4R, MCHR1, MEIOSIN, MILR1, MIOX, MISP, MMP13, MOBP, MROH7, MS4A4A, MUC15, MYOCOS, NAPSA, NET1, NPFFR1, NPHS2, NPNT, NTSR2, OASL,
OLIG1, OOSP1, OR2A1, OR2AE1, OR2J3, OR2L5, OSR2, P2RY11, PANK3, PATE2, PAX2, PAX3, PBOV1, PCDHGA12, PCDHGA3, PFN4, PKD2L1, PLSCR2, PMP2, PNLDC1, POF1B, POSTN, POU4F1, PPIL3, PRKAG3,
PSD2, PSKH2, PSMC1, PTTG2, RAD21L1, RAX2, RBM24, RGCC, RHOXF2, RLBP1, RNF227, ROPN1L, RSPO3, RTN4RL1, SAG, SERINC4, SERPINB2, SERPINB4, SLAMF1, SLC17A9, SLC22A24, SLC26A1, SLC5A11, SLC6A13, SLX1B,
SORCS3, SOSTDC1, SOWAHA, SOWAHB, SPAG6, SPATS1, SPDEF, SPINK1, SPRR2A, SYNGR4, SYNRG, TAS1R1, TAS2R13, TAS2R3, TBC1D19, TBC1D3C, TEX29, TEX36, TGM3, TGM4, TIGD3, TMPRSS4, TNFSF10, TNIP3, TPPP2,
TRPC7, TRPM1, TRPM8, TSPAN6, UNC13C, UPB1, VIT, VSTM1, VSTM2L, WDR87, YIPF7, ZAR1, ZBTB20, ZNF575
